Set: FHL2
Organism: Homo sapiens
Source: Harmonizome dataset CM4AI KOLF21J CRISPRi Gene Perturbation Atlas
Set type: gene perturbation
Association: gene-gene perturbation associations by differential expression of gene A following perturbation of gene B
Measurement: gene expression by RNA-seq
four and a half LIM domains 2. This gene encodes a member of the four-and-a-half-LIM-only protein family. Family members contain two highly conserved, tandemly arranged, zinc finger domains with four highly conserved cysteines binding a zinc atom in each zinc finger. This protein is thought to have a role in the assembly of extracellular membranes. Also, this gene is down-regulated during transformation of normal myoblasts to rhabdomyosarcoma cells and the encoded protein may function as a link between presenilin-2 and an intracellular signaling pathway. Multiple alternatively spliced variants, encoding the same protein, have been identified. [provided by RefSeq, Aug 2011] (NCBI Entrez Gene Database, 2274)

Increased expression (261):
SLC39A5, S100A5, MUC20, MMP28, UTS2, SAA4, LGALS2, KISS1R, GRP, ALG10B, LRRC71, S100A1, LRRIQ4, MAGED4, CXCL2, CA4, TACR2, PGLYRP1, C9orf152, LCN10, SPNS2, CELA1, DLX4, MCOLN3, PODNL1,
OIT3, PRR22, DKK2, KIF19, CCDC42, AOC1, UGT2B7, LANCL3, SOX30, CDCP2, KCNK18, ANGPTL3, BOD1L2, IRX3, VPREB3, NMUR1, SLC22A6, NR4A3, CLCF1, RAMP3, PROM2, SMCO3, DHRS9, TMEM184A, PITX3,
ANGPTL5, TMIE, SIM2, STKLD1, CD6, SPOCK2, SCRT2, OR2A12, SLC6A1, ZNF492, GPR162, SDR9C7, CLIP4, FABP9, AKAP3, WSCD2, PCDHA7, PCDHA2, ATP13A5, CPED1, FPR3, LOC107986837, KBTBD13, SLC22A16, IRF4,
ENTHD1, OR52A5, BHLHA9, C6orf118, FOXI3, MBD3L3, PAX6, ATP2B3, OLIG1, TUBB1, CIITA, SFXN3, GPR26, C1QTNF1, GZMM, DUSP15, CD163, ZNF662, PCDHB9, HGD, HES3, SOX18, SERPINE3, TBX15, IQCJ,
OR10A6, FBLN7, KLHL1, C22orf42, DRD3, PCDHGA7, SHISA8, CSAG1, H2BC12L, TEKT2, GRIN3B, CFAP47, SPATA9, ENTPD2, PVALEF, ABTB1, AQP8, ARR3, H3-4, TEX55, CLEC20A, RHEX, KLF4, JSRP1, WFDC1,
GOLGA6C, CHRNA1, ABCB1, LY96, DRC5, RIN1, SERPINB3, CNR2, C10orf105, WNT3, TEX29, EVI2A, OR1R1, GOLGA8R, NMBR, REELD1, LYPD5, CRYBA1, TF, SMIM17, MORN5, H4C15, GFRAL, C17orf113, NR5A1,
DEFB109B, CTSO, NPPA, TRAF3IP3, APOL6, MUSTN1, CHRM4, LST1, SLC2A7, SLC7A4, POU3F2, PRR15L, PLCZ1, TBC1D28, LCP2, LCP1, LAMP5, ADAM21, PPP1R3A, DNAJB7, TGM2, PCP4L1, GRAP, SYTL3, SLC51B,
CACNA2D4, CD8B, DNAJC22, DMTN, ANKRD62, MISP3, TMEM132E, KCNK3, KCNK4, SLA2, GGTA1, ERICH6, CCN5, SPACDR, GPR12, ATP6V0A4, A3GALT2, ELAPOR1, ADGRG3, KPNA7, CNBD2, CCER2, RAG1, GBA3, TLE5,
NGB, HGFAC, GP1BA, LYG1, MROH9, PARM1, TMEM45B, SLC7A10, ADNP2, ADRA1D, MSS51, SMIM24, KREMEN2, OR3A2, PCDHB16, CHST1, KCNJ4, EPRS1, PLA2G4C, AMOTL2, CDK5RAP3, SOCS1, LRRC4, SP1, RPL7A,
PRAM1, ZNF24, NECAB3, NAIF1, KCTD18, RPS17, ATG10, BFAR, RPP40, TMEM37, AADACL3, PHOSPHO2-KLHL23, CTTNBP2, FGF22, LIG4, QRSL1, EPS15, WARS2, SNED1, RSPRY1, TNFAIP8L2-SCNM1, FER1L5, PTPRG, UBE2G2, DMKN,
CHRM3, CNIH4, SRGAP2B, TMUB1, APH1B, FHOD3, ERBB2, TMEM161B, TPRKB, SCPEP1, TTYH1

Decreased expression (97):
- ZNF624 (zinc finger protein 624)
- NPIPB12 (nuclear pore complex interacting protein family member B12)
- SOWAHD (sosondowah ankyrin repeat domain family member D)
- TMEM121B (transmembrane protein 121B)
- NTS (neurotensin)
- DTX3L (deltex E3 ubiquitin ligase 3L)
- MYL3 (myosin light chain 3)
- SLC10A4 (solute carrier family 10 member 4)
- ARMCX6 (armadillo repeat containing X-linked 6)
- EMILIN2 (elastin microfibril interfacer 2)
- IL23A (interleukin 23 subunit alpha)
- RDH16 (retinol dehydrogenase 16)
- ADPRH (ADP-ribosylarginine hydrolase)
- DOK7 (docking protein 7)
- C5orf58 (chromosome 5 open reading frame 58)
- ALOX15 (arachidonate 15-lipoxygenase)
- MYRF (myelin regulatory factor)
- HNRNPA1L2 (heterogeneous nuclear ribonucleoprotein A1 like 2)
- BTN3A3 (butyrophilin subfamily 3 member A3)
- MYCT1 (MYC target 1)
- GPR183 (G protein-coupled receptor 183)
- SLC28A2 (solute carrier family 28 member 2)
- ZNF324B (zinc finger protein 324B)
- SMC1B (structural maintenance of chromosomes 1B)
- TMPRSS11D (transmembrane serine protease 11D)
- MPL (MPL proto-oncogene, thrombopoietin receptor)
- SOX21 (SRY-box transcription factor 21)
- TULP2 (TUB like protein 2)
- ANKRD37 (ankyrin repeat domain 37)
- C9orf43 (chromosome 9 open reading frame 43)
- OAZ3 (ornithine decarboxylase antizyme 3)
- NEURL1 (neuralized E3 ubiquitin protein ligase 1)
- SH2D4B (SH2 domain containing 4B)
- SNX31 (sorting nexin 31)
- APBB1IP (amyloid beta precursor protein binding family B member 1 interacting protein)
- PHETA2 (PH domain containing endocytic trafficking adaptor 2)
- XIRP2 (xin actin binding repeat containing 2)
- RAB27B (RAB27B, member RAS oncogene family)
- PCDHAC1 (protocadherin alpha subfamily C, 1)
- C1QTNF12 (C1q and TNF related 12)
- G0S2 (G0/G1 switch 2)
- HEY1 (hes related family bHLH transcription factor with YRPW motif 1)
- EMID1 (EMI domain containing 1)
- MATCAP2 (microtubule associated tyrosine carboxypeptidase 2)
- CCDC152 (coiled-coil domain containing 152)
- FNDC5 (fibronectin type III domain containing 5)
- VPS45 (vacuolar protein sorting 45 homolog)
- PDE4DIP (phosphodiesterase 4D interacting protein)
- SCYL3 (SCY1 like pseudokinase 3)
- GABBR1 (gamma-aminobutyric acid type B receptor subunit 1)
- HAUS1 (HAUS augmin like complex subunit 1)
- FHL2 (four and a half LIM domains 2)
- ZNF639 (zinc finger protein 639)
- PTAR1 (protein prenyltransferase alpha subunit repeat containing 1)
- VAMP8 (vesicle associated membrane protein 8)
- UBIAD1 (UbiA prenyltransferase domain containing 1)
- TM2D1 (TM2 domain containing 1)
- CLN5 (CLN5 lysosomal BMP synthase)
- ADAMTS14 (ADAM metallopeptidase with thrombospondin type 1 motif 14)
- GNAZ (G protein subunit alpha z)
- AGAP9 (ArfGAP with GTPase domain, ankyrin repeat and PH domain 9)
- SEH1L (SEH1 like nucleoporin)
- CYB5R1 (cytochrome b5 reductase 1)
- PRRG2 (proline rich and Gla domain 2)
- NPR1 (natriuretic peptide receptor 1)
- PCED1A (PC-esterase domain containing 1A)
- PCDH19 (protocadherin 19)
- BAIAP2L2 (BAR/IMD domain containing adaptor protein 2 like 2)
- CD37 (CD37 molecule)
- CRYGS (crystallin gamma S)
- GHR (growth hormone receptor)
- ZFP69 (ZFP69 zinc finger protein)
- BEGAIN (brain enriched guanylate kinase associated)
- ZCRB1 (zinc finger CCHC-type and RNA binding motif containing 1)
- PSMB1 (proteasome 20S subunit beta 1)
- DHX58 (DExH-box helicase 58)
- PSMA3 (proteasome 20S subunit alpha 3)
- ASPH (aspartate beta-hydroxylase)
- SNX19 (sorting nexin 19)
- FAS (Fas cell surface death receptor)
- CCN2 (cellular communication network factor 2)
- ESRRB (estrogen related receptor beta)
- SCGB2B2 (secretoglobin family 2B member 2)
- CTHRC1 (collagen triple helix repeat containing 1)
- BASP1 (brain abundant membrane attached signal protein 1)
- CACNA2D2 (calcium voltage-gated channel auxiliary subunit alpha2delta 2)
- KATNIP (katanin interacting protein)
- URGCP (upregulator of cell proliferation)
- MRPS22 (mitochondrial ribosomal protein S22)
- RPS13 (ribosomal protein S13)
- IQSEC3 (IQ motif and Sec7 domain ArfGEF 3)
- RPL31 (ribosomal protein L31)
- ETV1 (ETS variant transcription factor 1)
- GLUL (glutamate-ammonia ligase)
- TRANK1 (tetratricopeptide repeat and ankyrin repeat containing 1)
- ASB1 (ankyrin repeat and SOCS box containing 1)
- STK38L (serine/threonine kinase 38 like)
